Set: AE-66-YB82_0.1uM
Species: Homo sapiens
Database: Harmonizome dataset NIBR DRUG-seq U2OS MoA Box Gene Expression Profiles
Description: Dose=0.1uM, 1-N,4-N-bis[4-[[amino-[(3,5-diamino-6-chloropyrazine-2-carbonyl)amino]methylidene]amino]butyl]benzene-1,4-dicarboxamide, Epithelial Sodium Channels (ENaC) Blockers targeting SCNN1A (Novartis, 24739761)
Link: https://pubchem.ncbi.nlm.nih.gov/compound/24739761
Set type: drug perturbation
Association: gene-drug perturbation associations by differential expression of gene following drug perturbation
Measurement: gene expression by RNA-seq

Increased expression (25):
PLA2G5, RPLP1, RPS14, RPL35, RPS19, DAD1, LAMTOR1, TIMM17B, SERF2, RPS21, RPS10, COX8A, MTLN, MZT2B, RPS27, MRPL13, TMEM258, RPL18A, MT1E, RPL18, RPS29, UQCR10, CIB1, RPL35A, POLD2

Decreased expression (5):
- SPG21 (SPG21 abhydrolase domain containing, maspardin)
- NFKBIA (NFKB inhibitor alpha)
- RHPN2 (rhophilin Rho GTPase binding protein 2)
- EI24 (EI24 autophagy associated transmembrane protein)
- PPP2CB (protein phosphatase 2 catalytic subunit beta)
